# CPC006 HA1E 24H-bjm-ctd2-9-10.0

Organism: Homo sapiens
Source: Enrichr library LINCS L1000 Chem Pert
Set type: genes differentially expressed after treatment with a drug or compound
Resource: https://clue.io/

Up-regulated or higher (234):
AARS1, ABLIM1, ACO2, ACTG1, ACVR1B, ADAP1, ADCYAP1, AHR, ALDH1L1, ALDH3A1, ALDOA, ALG12, AMACR, AMPH, AOX1, AP2B1, AP2S1, APOA1, APOE, AQP1, ARF6, ARID4B, ARL4A, ARPC2, ASPN,
ASXL2, ATG9A, ATP2B1, ATP2B2, AZGP1P1, BCL2L13, BHLHE40, BLTP1, CA3, CA4, CAMK2G, CAMSAP2, CAPG, CAPZA2, CARD8, CASC3, CAV2, CCDC106, CCDC177, CCHCR1, CCL20, CCNF, CCT8, CDK13, CDK4,
CDKAL1, CEP135, CEP76, CEP83, CFH, CHMP4A, CLDND1, CLEC10A, CLEC1B, CLOCK, CMAS, CNOT1, CNOT4, CNPPD1, CPNE6, CPOX, CREB3L1, CRK, CRX, CTF1, CWH43, DAP, DDB2, DDIT4, DDX31,
DGAT1, DGCR6L, DICER1, DIMT1, DNAI2, DNM1L, DSTNP2, DYRK1B, DYRK2, EFNB2, EIF3B, EIF6, ELAVL2, ENC1, ENDOU, ENTPD4, EPOR, ERAP1, ESR1, FAM163A, FAM184A, FBLN1, FBXO24, FBXO9, FERMT2,
FOXC2, FOXI1, FOXL1, FUT1, FXN, FZD9, FZR1, GAA, GAS2, GAS7, GDF10, GMDS, GMPPA, GNAT1, GNL3L, GSAP, GUF1, GULP1, H2BC8, HCCS, HDAC6, HEBP1, HLF, HLTF, HRC,
HSP90B1, HSPH1, HTR2C, HTR3A, HUNK, IFT122, IGHM, IL13RA1, IL16, IL21R, IMP4, INF2, ING1, INHBE, INPP5D, ITGB8, JPT2, KAZALD1, KBTBD2, KCNH6, KCNMA1, KIF5C, KLHL27, KRT38, KRT5,
LIG3, LILRA2, LIN7A, LOC145678, LOC440434, LOC440792, LOXL1, MAGI1, MAGOHB, MAPRE3, MARS1, MBNL2, MYO1F, NOP14-AS1, NOSIP, NPAS1, NPM1, NPRL3, NR1H2, NR3C1, NSUN5, NSUN5P1, NT5C, NTRK2, NTRK3,
NUP214, OCEL1, OGT, OXSR1, PBX1, PCCB, PHF3, PICALM, PIP, PIP4K2A, PLPBP, PMEPA1, PPIA, PPP1R10, PPP3CB, PPY2P, PRDM5, PRL, PRX, PTK2B, PTMA, PUS7L, RETREG2, RPS6KA1, RTN3,
SLC25A46, SMC1A, SND1-IT1, SNTB2, STAT3, STK39, STOML2, STXBP1, TADA2A, TAOK1, TAX1BP1, TBC1D1, TBC1D9B, TCP10L, TFEB, TGFBR1, TGM1, TM4SF1, TMEM59L, TMEM63A, TP53, UBE2C, UBQLN2, UBR7, UGDH,
WASHC3, ZNF329, ZNF362, ZNF493, ZSCAN32, ZWILCH, ZWINT, ZXDB, ZXDC

Down-regulated or lower (231):
ABCC8 ABLIM1 ACRV1 ACTB ACTL8 ACTR5 ACVR1 ACVRL1 ADAM18 ADAM5 ADCY2 ADCY3 ADD3 ADRB2 ADSS2 AKR1C1 AKTIP ALB ALDH4A1 ALDH6A1 ALDH7A1 AMOT ANK2 ANKRD36BP2 ANXA11
AP3D1 APPBP2 AQP1 ARHGAP1 ARHGAP35 ARHGDIB ARHGEF40 ARID5B ARL4C ARPP19 ASB1 ASCC3 ASPH ATF4 ATP5MJ ATP5PB ATP5PD ATP6V1D B4GALT7 BABAM2 BAD BATF BCKDHB BCL7B BDH1
BEND5 BID BIRC2 BLZF1 BMP1 BTN3A1 BUB1 C22orf31 C2CD2 CACNG5 CALR CAMSAP1 CASP10 CCDC92 CCNP CCR1 CCR10 CCR4 CD320 CD36 CD47 CD6 CD84 CD86 CDC14B
CDH18 CDH2 CDH4 CDKL5 CEACAM21 CEND1 CENPA CEP85 CES3 CIAO3 CIAPIN1 CIZ1 CLDN7 CNIH1 CNTLN COA1 COL10A1 COL4A6 COL5A1 CPLANE1 CPNE1 CPNE6 CPS1 CR2 CRB1
CSGALNACT2 CSNK1G1 CTAG2 CTBS CTDP1 CTDSP1 CTTN CYP1A1 CYP2A6 DAAM2 DAXX DCK DDR1 DEFB1 DEGS1 DEPDC5 DHX34 DKK3 DNPH1 DOCK6 DPY19L2P2 DPYS DRAM1 DSG2 DUSP3
EDDM3B EDN2 EGFR EGOT EIF3M EPN2 EPS8L2 ERBIN ESRRA FDFT1 FERMT2 FGF18 FIP1L1 FIRRM FMO2 FOXG1 FRAT1 FRAT2 FTSJ1 GABRA5 GABRG2 GAR1 GFI1B GJB5 GK
GMIP GNAS GNB3 GPATCH3 GPER1 GPLD1 GRK3 GRM5 GRN GTF2A1 GTF2H5 GUCY1A2 GUK1 H2AC8 H2AZ2 H2BC5 HCG4 HMGCS1 HROB IGF2R IGFALS ITPKC KAT7 KHDRBS3 KIFBP
KLHL21 KNOP1 LHFPL6 LOXL3 LSR LYRM1 MAPKAPK2 MAPKAPK5 ME2 MIF MSH6 MYL9 N4BP2L2-IT2 NENF NET1 NGRN NOLC1 NOS2 NOTCH1 NPC1 NPR2 OXCT1 PHKG2 PLK1 PPAT
PPIG PRKACA PRY PSMD9 PSME2 PTBP2 PXN RECK RENBP RETREG2 REX1BD RPN1 RRP12 SBSPON SGF29 SLC2A6 SLC37A4 SMNDC1 SNX6 SPDL1 STAT5B SUB1 TFDP1 THAP11 TIGAR
TIMM17B WASF3 WDR83OS XBP1 YJU2 ZC2HC1C
